Gene set: CPC014 HCC515 6H-hy-11001-10.0
Species: Homo sapiens
Database: Enrichr library LINCS L1000 Chem Pert
Set type: genes differentially expressed after treatment with a drug or compound
Resource: https://clue.io/

Up-regulated or higher (94):
- IGKC (immunoglobulin kappa constant)
- TNFAIP8 (TNF alpha induced protein 8)
- BOP1 (BOP1 ribosomal biogenesis factor)
- PDLIM4 (PDZ and LIM domain 4)
- ITGA4 (integrin subunit alpha 4)
- TBC1D1 (TBC1 domain family member 1)
- PNLIPRP2 (pancreatic lipase related protein 2 (gene/pseudogene))
- FEN1 (flap structure-specific endonuclease 1)
- CAST (calpastatin)
- FZD1 (frizzled class receptor 1)
- RASGRP2 (RAS guanyl releasing protein 2)
- ST3GAL6 (ST3 beta-galactoside alpha-2,3-sialyltransferase 6)
- CORO1A (coronin 1A)
- SNRPD3 (small nuclear ribonucleoprotein D3 polypeptide)
- ITGB4 (integrin subunit beta 4)
- RNPS1 (RNA binding protein with serine rich domain 1)
- RARB (retinoic acid receptor beta)
- GH1 (growth hormone 1)
- DGKE (diacylglycerol kinase epsilon)
- ADARB1 (adenosine deaminase RNA specific B1)
- WSB2 (WD repeat and SOCS box containing 2)
- AVEN (apoptosis and caspase activation inhibitor)
- IKZF4 (IKAROS family zinc finger 4)
- ITGB5 (integrin subunit beta 5)
- TGM2 (transglutaminase 2)
- FUT9 (fucosyltransferase 9)
- WNT7A (Wnt family member 7A)
- HSPG2 (heparan sulfate proteoglycan 2)
- DEFB1 (defensin beta 1)
- NR0B2 (nuclear receptor subfamily 0 group B member 2)
- MYO1F (myosin IF)
- NRXN2 (neurexin 2)
- BAZ2A (bromodomain adjacent to zinc finger domain 2A)
- RAD51C (RAD51 paralog C)
- LAMB4 (laminin subunit beta 4)
- ELP4 (elongator acetyltransferase complex subunit 4)
- NOX4 (NADPH oxidase 4)
- FHL1 (four and a half LIM domains 1)
- COPZ1 (coat protein complex I subunit zeta 1)
- CAPG (capping actin protein, gelsolin like)
- IER3IP1 (immediate early response 3 interacting protein 1)
- RIPOR1 (RHO family interacting cell polarization regulator 1)
- AMDHD2 (amidohydrolase domain containing 2)
- CD163 (CD163 molecule)
- NPAS2 (neuronal PAS domain protein 2)
- TCF12 (transcription factor 12)
- RNH1 (ribonuclease/angiogenin inhibitor 1)
- PARM1 (prostate androgen-regulated mucin-like protein 1)
- EEF1D (eukaryotic translation elongation factor 1 delta)
- NAP1L1 (nucleosome assembly protein 1 like 1)
- ATXN2L (ataxin 2 like)
- DGUOK (deoxyguanosine kinase)
- CEP85 (centrosomal protein 85)
- ITSN1 (intersectin 1)
- SLC1A4 (solute carrier family 1 member 4)
- NOX1 (NADPH oxidase 1)
- CARTPT (CART prepropeptide)
- ADSL (adenylosuccinate lyase)
- NR0B1 (nuclear receptor subfamily 0 group B member 1)
- MPP3 (MAGUK p55 scaffold protein 3)
- ULK2 (unc-51 like autophagy activating kinase 2)
- TBP (TATA-box binding protein)
- ZNF83 (zinc finger protein 83)
- HAVCR1 (hepatitis A virus cellular receptor 1)
- CRTAP (cartilage associated protein)
- NPM1 (nucleophosmin 1)
- ITGB3 (integrin subunit beta 3)
- ATRX (ATRX chromatin remodeler)
- KCNA10 (potassium voltage-gated channel subfamily A member 10)
- CD93 (CD93 molecule)
- ITGB6 (integrin subunit beta 6)
- ENDOU (endonuclease, poly(U) specific)
- CMAS (cytidine monophosphate N-acetylneuraminic acid synthetase)
- PROM1 (prominin 1)
- AKR1B1 (aldo-keto reductase family 1 member B)
- IL12A (interleukin 12A)
- ASAP3 (ArfGAP with SH3 domain, ankyrin repeat and PH domain 3)
- TMEM156 (transmembrane protein 156)
- GATD3 (glutamine amidotransferase class 1 domain containing 3)
- RNF34 (ring finger protein 34)
- NCK2 (NCK adaptor protein 2)
- ACAA2 (acetyl-CoA acyltransferase 2)
- GOLGA1 (golgin A1)
- LETM1 (leucine zipper and EF-hand containing transmembrane protein 1)
- DTNA (dystrobrevin alpha)
- IFNA10 (interferon alpha 10)
- AURKA (aurora kinase A)
- CALU (calumenin)
- NR2F6 (nuclear receptor subfamily 2 group F member 6)
- DCAF11 (DDB1 and CUL4 associated factor 11)
- CCL19 (C-C motif chemokine ligand 19)
- CDH6 (cadherin 6)
- FLAD1 (flavin adenine dinucleotide synthetase 1)
- AGER (advanced glycosylation end-product specific receptor)

Down-regulated or lower (138):
- ABCD3 (ATP binding cassette subfamily D member 3)
- ABI2 (abl interactor 2)
- ACTB (actin beta)
- ADCY1 (adenylate cyclase 1)
- ADH5 (alcohol dehydrogenase 5 (class III), chi polypeptide)
- AGK (acylglycerol kinase)
- AKR1C1 (aldo-keto reductase family 1 member C1)
- ANKRD36BP2 (ankyrin repeat domain 36B pseudogene 2)
- AP3D1 (adaptor related protein complex 3 subunit delta 1)
- AP3S2 (adaptor related protein complex 3 subunit sigma 2)
- APAF1 (apoptotic peptidase activating factor 1)
- APOBEC3G (apolipoprotein B mRNA editing enzyme catalytic subunit 3G)
- APRT (adenine phosphoribosyltransferase)
- AQP1 (aquaporin 1 (Colton blood group))
- AQP4 (aquaporin 4)
- ARF1 (ARF GTPase 1)
- ARHGAP33 (Rho GTPase activating protein 33)
- ARHGEF10 (Rho guanine nucleotide exchange factor 10)
- ARHGEF40 (Rho guanine nucleotide exchange factor 40)
- ARID3B (AT-rich interaction domain 3B)
- ARL1 (ARF like GTPase 1)
- ARMC8 (armadillo repeat containing 8)
- ARPP19 (cAMP regulated phosphoprotein 19)
- ARSB (arylsulfatase B)
- ASAH1 (N-acylsphingosine amidohydrolase 1)
- ASMTL-AS1 (ASMTL antisense RNA 1)
- ASPHD1 (aspartate beta-hydroxylase domain containing 1)
- ATP2C1 (ATPase secretory pathway Ca2+ transporting 1)
- ATP5MJ (ATP synthase membrane subunit j)
- ATP8B4 (ATPase phospholipid transporting 8B4 (putative))
- AURKA (aurora kinase A)
- BABAM2 (BRISC and BRCA1 A complex member 2)
- BACH1 (BTB domain and CNC homolog 1)
- BAD (BCL2 associated agonist of cell death)
- BLOC1S1 (biogenesis of lysosomal organelles complex 1 subunit 1)
- C2CD2 (C2 calcium dependent domain containing 2)
- C3 (complement C3)
- CACNA1I (calcium voltage-gated channel subunit alpha1 I)
- CASKIN2 (CASK interacting protein 2)
- CCKBR (cholecystokinin B receptor)
- CD33 (CD33 molecule)
- CD47 (CD47 molecule)
- CD81 (CD81 molecule)
- CDH8 (cadherin 8)
- CIAO3 (cytosolic iron-sulfur assembly component 3)
- CIB2 (calcium and integrin binding family member 2)
- CIITA (class II major histocompatibility complex transactivator)
- CLDN11 (claudin 11)
- CLDN9 (claudin 9)
- CRISP3 (cysteine rich secretory protein 3)
- CRK (CRK proto-oncogene, adaptor protein)
- CROCC (ciliary rootlet coiled-coil, rootletin)
- CSTF2T (cleavage stimulation factor subunit 2 tau variant)
- CTRL (chymotrypsin like)
- DAXX (death domain associated protein)
- DCAF8 (DDB1 and CUL4 associated factor 8)
- DCAKD (dephospho-CoA kinase domain containing)
- DEGS1 (delta 4-desaturase, sphingolipid 1)
- DENR (density regulated re-initiation and release factor)
- DMAC2L (distal membrane arm assembly component 2 like)
- DNAJC4 (DnaJ heat shock protein family (Hsp40) member C4)
- DPF2 (double PHD fingers 2)
- DUSP7 (dual specificity phosphatase 7)
- EDNRB (endothelin receptor type B)
- EED (embryonic ectoderm development)
- EFCAB11 (EF-hand calcium binding domain 11)
- EGFR (epidermal growth factor receptor)
- EPAS1 (endothelial PAS domain protein 1)
- FBXO9 (F-box protein 9)
- FERMT2 (FERM domain containing kindlin 2)
- FGF18 (fibroblast growth factor 18)
- FGL2 (fibrinogen like 2)
- FLOT1 (flotillin 1)
- FPGS (folylpolyglutamate synthase)
- FUBP1 (far upstream element binding protein 1)
- GADD45A (growth arrest and DNA damage inducible alpha)
- GFPT1 (glutamine--fructose-6-phosphate transaminase 1)
- GLRX (glutaredoxin)
- GNAS (GNAS complex locus)
- GPATCH3 (G-patch domain containing 3)
- GPLD1 (glycosylphosphatidylinositol specific phospholipase D1)
- GPR25 (G protein-coupled receptor 25)
- GRAMD1C (GRAM domain containing 1C)
- GUCA2B (guanylate cyclase activator 2B)
- GYG2 (glycogenin 2)
- HAMP (hepcidin antimicrobial peptide)
- HAND2 (heart and neural crest derivatives expressed 2)
- HESX1 (HESX homeobox 1)
- HOMER2 (homer scaffold protein 2)
- HROB (homologous recombination factor with OB-fold)
- HSPH1 (heat shock protein family H (Hsp110) member 1)
- HTR3A (5-hydroxytryptamine receptor 3A)
- IGHM (immunoglobulin heavy constant mu)
- IPO13 (importin 13)
- JMJD6 (jumonji domain containing 6, arginine demethylase and lysine hydroxylase)
- KCNQ3 (potassium voltage-gated channel subfamily Q member 3)
- KHDC4 (KH domain containing 4, pre-mRNA splicing factor)
- KIF14 (kinesin family member 14)
- KLHL21 (kelch like family member 21)
- MELK (maternal embryonic leucine zipper kinase)
- MTNR1B (melatonin receptor 1B)
- NNT (nicotinamide nucleotide transhydrogenase)
- NRIP3 (nuclear receptor interacting protein 3)
- OPLAH (5-oxoprolinase, ATP-hydrolysing)
- OSGIN1 (oxidative stress induced growth inhibitor 1)
- OXCT1 (3-oxoacid CoA-transferase 1)
- PAGR1 (PAXIP1 associated glutamate rich protein 1)
- PCM1 (pericentriolar material 1)
- PHKB (phosphorylase kinase regulatory subunit beta)
- PRDX6 (peroxiredoxin 6)
- PSMA7 (proteasome 20S subunit alpha 7)
- PSME2 (proteasome activator subunit 2)
- PSPH (phosphoserine phosphatase)
- PTPRF (protein tyrosine phosphatase receptor type F)
- RFC2 (replication factor C subunit 2)
- RNF128 (ring finger protein 128)
- RNMT (RNA guanine-7 methyltransferase)
- RPIA (ribose 5-phosphate isomerase A)
- RPL39L (ribosomal protein L39 like)
- RPN1 (ribophorin I)
- SATB1 (SATB homeobox 1)
- SLC19A4P (solute carrier family 19 member 4, pseudogene)
- SMNDC1 (survival motor neuron domain containing 1)
- SMYD3 (SET and MYND domain containing 3)
- SNHG20 (small nucleolar RNA host gene 20)
- SPAG7 (sperm associated antigen 7)
- STAT5B (signal transducer and activator of transcription 5B)
- STK25 (serine/threonine kinase 25)
- SYNE2 (spectrin repeat containing nuclear envelope protein 2)
- TFDP1 (transcription factor Dp-1)
- TGM1 (transglutaminase 1)
- TRIM13 (tripartite motif containing 13)
- TRMT5 (tRNA methyltransferase 5)
- WDR26 (WD repeat domain 26)
- ZC2HC1C (zinc finger C2HC-type containing 1C)
- ZNF586 (zinc finger protein 586)
- ZNF783 (zinc finger protein 783)
- ZNHIT2 (zinc finger HIT-type containing 2)
